MYBPC3
Homo sapiens, Harmonizome dataset LINCS L1000 CMAP CRISPR Knockout Consensus Signatures

myosin binding protein C, cardiac. MYBPC3 encodes the cardiac isoform of myosin-binding protein C. Myosin-binding protein C is a myosin-associated protein found in the cross-bridge-bearing zone (C region) of A bands in striated muscle. MYBPC3, the cardiac isoform, is expressed exclussively in heart muscle. Regulatory phosphorylation of the cardiac isoform in vivo by cAMP-dependent protein kinase (PKA) upon adrenergic stimulation may be linked to modulation of cardiac contraction. Mutations in MYBPC3 are one cause of familial hypertrophic cardiomyopathy. [provided by RefSeq, Jul 2008] (NCBI Entrez Gene Database, 4607)

Link: https://ncbi.nlm.nih.gov/gene/4607
Set type: gene perturbation
Association: gene-gene associations by differential expression of gene A following perturbation of gene B
Measurement: gene expression by L1000 assay

Increased expression (249):
IFI27, CA2, TBX3, MX1, CLU, CD40, MAP7, SLC12A2, PSAP, ZMYM2, TNFSF10, RARRES1, KLK10, MMP10, CXCL9, NDRG1, TFF1, TAP1, CXCL10, ADAMTS1, NR2F2, LY75, TACSTD2, LPIN1, GALC,
CXCL1, MAP4K4, S100A8, PUF60, BHLHE41, GPRC5A, GBP1, ALCAM, TGFBI, FNDC3B, PLAU, ADIRF, TCN1, STC1, C1S, AQP3, CYP4B1, NSDHL, PRAME, NTS, SELENBP1, CXCL5, ATF3, CFB, CCP110,
TRIM29, ERAP2, ADGRG6, MCAM, CXCL11, NTRK2, BIRC3, TFF3, PARP4, EEF1A2, TAP2, C1R, IGFBP2, GBP2, ATP6AP1, AGR2, CAMK2N1, JCHAIN, VCP, RGS5, FGFR2, TFAP2C, HHEX, CAST, WARS1,
CLCA4, CSGALNACT1, IFIT3, CCL19, GRN, RIGI, MUC2, IFI6, APOL1, SLC39A8, HERC6, IL7R, GABRE, KLF6, IFI44L, SERPINB5, CXCL13, BAG3, CXADR, RAPGEF5, GRB7, MELK, BTN3A3, DUSP5, S100A14,
ISG20, CLDN1, IL18, LAMP1, ADAMDEC1, TRIB2, PSMB9, BCL3, KLK6, SCRIB, KRT6B, SLC27A2, NFIB, HOXB7, SQOR, SOX4, RAPGEF2, TCIM, HSPA4, ZNF185, MAGEA3, SFRP1, MMP7, EPHB3, TSPAN8,
BLTP2, ABLIM1, SCGB2A2, AXL, MMP3, KCNJ2, USP11, LIPG, IRF1, ABCA8, INSR, EDN3, PLPP2, TPD52L1, MX2, DDX21, TLE1, PGAP3, MT1G, LAMB3, KRT7, POU2AF1, APOD, CEACAM5, FKBP4,
HSPA5, TSC22D1, KRT17, TPD52, SP110, DIO1, CIAPIN1, BLNK, DNAJC1, DHRS9, MKNK2, CXCR4, SDF2L1, MAGED2, MVP, CAV1, PFKFB3, TRIB3, DNAJC7, CFD, SHC1, SELE, ADGRG1, BAZ1A, S100P,
RUNX3, SERPING1, TCF7, KRT81, MAN1C1, LAMP3, TLE4, PLAAT3, THBD, COL14A1, CTBP2, KRT6A, HECA, MAGEA11, SCGB1D2, CHAC1, PTGER4, PFDN6, PLD1, LGALS13, PSAT1, CXCL8, HSPH1, MAFB, MAGEA1,
C3, PAPSS2, WLS, IRS2, OGT, GDF15, PXDN, CREG1, DDIT4, NEAT1, CSF2RB, TAX1BP1, MMP9, BST2, MPHOSPH8, EFNA1, ARNT2, FXYD3, SERPINA1, HIRA, UBQLN2, TP63, MGLL, SPINT2, ATP9A,
DEPP1, RHOF, DYNC1H1, CLTB, PALLD, FA2H, GZMA, MT1F, CCN2, EIF5A, HSP90B1, SLCO3A1, DEFB1, BCAP31, ACTN4, CASP2, KDM5A, CD44, UTP14A, KLF5, LAMP5, SERPINB1, PTK2, ARFGEF1

Decreased expression (250):
NUSAP1, POSTN, PCNA, PEG10, CHKB, PCP4, COL1A2, POLR2L, IL17RB, COL3A1, NSL1, COX7A2, TIMM9, HMGB2, DLK1, HPGD, HAT1, GINS2, HAS2, PKM, SAR1B, TIMP3, CDKN3, IMPA2, TEX30,
SIRT3, UBL3, LOX, NDUFA5, NDUFA6, SNRPG, PCLAF, PTGER3, TMEM106C, RGS2, TYMS, SLC26A2, MRPL22, TRAPPC3, BAG2, LYPLA1, BNIP3, PTTG1, EIF1AY, PTGIS, CD52, ITGAE, RACGAP1, PSMG2, ANXA4,
KDM5D, BET1, RGS10, SLC37A4, RPL26L1, DSP, FAM162A, ZWINT, COA3, AP3S1, SLC25A46, DUT, ALOX5, H2AZ1, ZIC1, CMC2, PENK, ITGB3BP, RBX1, PAK1IP1, TXNDC9, FAM216A, GNG11, KCNK2, TUBB4B,
COPS4, NPR3, RAMP1, PHTF2, PLOD2, CDKN2C, CAPZA2, BCL7B, PNMA2, SNRPB, GTF2A2, SPTSSA, NNAT, TMED7, THOC7, DLEU1, UAP1, PGAM1, CCDC59, TRIM13, HDDC2, POGLUT2, ALDH1A2, ATF1, CENPU,
BEX1, TMEM126B, PSRC1, PLBD1, GNAS, TMT1A, RAB6A, POLR2D, LMO3, CCNA2, GINS1, OXTR, CDK2AP1, METTL5, SOCS5, SELENOF, PTN, LSM1, VPS45, ELN, F5, THYN1, CIT, GLS, SMAGP,
NDUFB3, PPP3CB, NCKAP1, MFAP5, MAD2L1, DCK, CTNND1, GGPS1, RFC4, NDUFV2, PSMA2, CYCS, SCG5, MRPL17, ZBTB18, KCNB1, GHR, NECTIN3, LSM6, WASHC3, UQCR10, TNFSF13B, ATP6V1D, TRMT5, PITX3,
AURKA, ENC1, TUBB2B, RPS25, PRKRA, MYBL1, BIRC5, IGFBP1, RPS5, PRELID3B, ABAT, CCNE2, TRAPPC4, ATP5PF, TUBB2A, RANBP1, LRP1, PRDX4, ARPP19, ATP5PB, CCNG1, TENM1, PMM2, KIF1A, PHACTR2,
RAP1A, SPINK1, SUMO1, RRAS2, HACD1, MYL12B, FASTKD3, HSPA1A, UBE2N, SV2C, HMGN2, BUB1B, ATP5MG, GRSF1, DYNLL1, EMX2, KRCC1, SAMSN1, SCRG1, FHL1, CENPB, SYT11, ARPC3, CDC42EP3, MXRA7,
TMEM38B, ABCC4, CLEC7A, GET3, SUMO4, SMS, SETMAR, SCN3A, RTN3, MGAT2, HMGN4, PYCR1, LRRC40, USP32P2, NDUFS8, BANF1, PAPPA2, ARL3, MCM6, MED21, VDAC3, NACC2, SKIC8, SUCLG1, CCL20,
TSEN2, NDUFB6, H2AX, KLHL23, TGFB1, CNIH1, TIMM17A, STK10, DDX3Y, SF3B5, KLF10, RPA3, RAD51, ATP5MF, RRM1, FKBP3, NDUFB1, ZNF415, CNOT7, RAG1, MPC2, DPY19L2P2, GPN3, KDELR3, METTL18
